Organism: Homo sapiens
Source: Harmonizome dataset Carcinogenome Chemical Perturbation Carcinogenicity Signatures
Set type: small molecule perturbation
Association: gene-small molecule perturbation associations by differential expression of gene following small molecule perturbation
Measurement: gene expression by L1000 assay

Increased expression (31):
ADGRE5 TBX2 MAPKAPK5 AGR2 FGFR4 ABHD4 CNRIP1 GARRE1 SNCA NUP37 SNX10 WFS1 MUC4 HERC5 BORA NARS2 HOXD11 FPGS SMAGP ACAA1 CCNF PREB PUS7 DYRK4 STK26
RPLP2 BCL2L14 MIS12 PKN1 RPL6 VBP1

Decreased expression (26):
STUB1, CD81, BASP1, PUF60, PTK2, LYPLA1, PPIE, FBXO21, TLE1, TKT, CTSA, NME3, STXBP2, RALGDS, MINDY1, CTSF, CHD8, SUN2, DDRGK1, ADGRD2, CYP11B2, CD37, FAM131A, PPP2R3C, PYGB,
CDPF1

Gene set: CRCGN015_MCF10A.WT.HP_24H:O06
UnTrt perturbation at 24 h in MCF10A.WT.HP (Carcinogenome)
